# CPC006 A375 24H-azd8055-10.0

Organism: Homo sapiens
Source: Enrichr library LINCS L1000 Chem Pert
Set type: genes differentially expressed after treatment with a drug or compound
Resource: https://clue.io/

Up-regulated or higher (78):
- NR0B1 (nuclear receptor subfamily 0 group B member 1)
- B4GALT4 (beta-1,4-galactosyltransferase 4)
- DUSP22 (dual specificity phosphatase 22)
- CASP6 (caspase 6)
- ZNRF4 (zinc and ring finger 4)
- EXD3 (exonuclease 3'-5' domain containing 3)
- ZP2 (zona pellucida glycoprotein 2)
- DNM1L (dynamin 1L)
- FBXL5 (F-box and leucine rich repeat protein 5)
- CD52 (CD52 molecule)
- ADM (adrenomedullin)
- ULK2 (unc-51 like autophagy activating kinase 2)
- SMC1A (structural maintenance of chromosomes 1A)
- ALDH4A1 (aldehyde dehydrogenase 4 family member A1)
- ELF2 (E74 like ETS transcription factor 2)
- AMHR2 (anti-Mullerian hormone receptor type 2)
- LSM14A (LSM14A mRNA processing body assembly factor)
- GZMK (granzyme K)
- IFT74 (intraflagellar transport 74)
- NPBWR2 (neuropeptides B and W receptor 2)
- CCDC30 (coiled-coil domain containing 30)
- TRAP1 (TNF receptor associated protein 1)
- COL4A6 (collagen type IV alpha 6 chain)
- POLR1HASP (POLR1H antisense, pseudogene)
- CRTC1 (CREB regulated transcription coactivator 1)
- ATF2 (activating transcription factor 2)
- CACNB2 (calcium voltage-gated channel auxiliary subunit beta 2)
- NTRK2 (neurotrophic receptor tyrosine kinase 2)
- EEF1E1 (eukaryotic translation elongation factor 1 epsilon 1)
- CYP4A11 (cytochrome P450 family 4 subfamily A member 11)
- FEM1B (fem-1 homolog B)
- AK2 (adenylate kinase 2)
- KCNK5 (potassium two pore domain channel subfamily K member 5)
- ITGAM (integrin subunit alpha M)
- ZNF839 (zinc finger protein 839)
- IGF2BP2 (insulin like growth factor 2 mRNA binding protein 2)
- HUS1 (HUS1 checkpoint clamp component)
- WNT6 (Wnt family member 6)
- FBXO11 (F-box protein 11)
- DSTNP2 (DSTN pseudogene 2)
- NR0B2 (nuclear receptor subfamily 0 group B member 2)
- PYCR3 (pyrroline-5-carboxylate reductase 3)
- ATOSB (atos homolog B)
- NPM1 (nucleophosmin 1)
- ABCC5 (ATP binding cassette subfamily C member 5)
- KLK2 (kallikrein related peptidase 2)
- EIF1AX (eukaryotic translation initiation factor 1A X-linked)
- CA2 (carbonic anhydrase 2)
- HAUS6 (HAUS augmin like complex subunit 6)
- PPP2R5B (protein phosphatase 2 regulatory subunit B'beta)
- EPHA3 (EPH receptor A3)
- FCAR (Fc alpha receptor)
- GREM2 (gremlin 2, DAN family BMP antagonist)
- IFT122 (intraflagellar transport 122)
- COL1A1 (collagen type I alpha 1 chain)
- CCNH (cyclin H)
- NHLRC2 (NHL repeat containing 2)
- FCER1G (Fc epsilon receptor Ig)
- PPFIBP2 (PPFIB scaffold protein 2)
- CNTN2 (contactin 2)
- ALG8 (ALG8 alpha-1,3-glucosyltransferase)
- SASH3 (SAM and SH3 domain containing 3)
- MAT2A (methionine adenosyltransferase 2A)
- FOXN3 (forkhead box N3)
- GUCY1B1 (guanylate cyclase 1 soluble subunit beta 1)
- ID2 (inhibitor of DNA binding 2)
- CAPN10 (calpain 10)
- ZNF84 (zinc finger protein 84)
- NPR1 (natriuretic peptide receptor 1)
- AAMDC (adipogenesis associated Mth938 domain containing)
- MLLT11 (MLLT11 transcription factor 7 cofactor)
- ARHGEF17 (Rho guanine nucleotide exchange factor 17)
- CBLL1 (Cbl proto-oncogene like 1)
- TAOK2 (TAO kinase 2)
- RTL8C (retrotransposon Gag like 8C)
- ATP6V1F (ATPase H+ transporting V1 subunit F)
- ALG12 (ALG12 alpha-1,6-mannosyltransferase)
- DCAF6 (DDB1 and CUL4 associated factor 6)

Down-regulated or lower (163):
FRAT2 CENPA TIMM17B TOR1A SBSPON ADH5 ARL1 FAM215A PTPRC ALOX12 EGFR FRS3 GARNL3 CA12 DNAJC1 GATA3 ARHGAP28 ATP8B4 GPR25 CMPK1 GRAMD1C MTA1 CDH18 GPATCH3 FOLH1
CD47 PPP1R13B GPX7 CDKL5 GHR GNPDA1 GDF10 MELK PPID HNRNPC CASK HFE ALOX12B BCAR3 ARIH2 GML ASS1 GTF2A1 CFLAR CTAG2 FLJ11292 ADCY1 ELMO1 DOK4 JMJD7
ESRRA IL1B CNIH1 ARFIP1 CD84 CNOT4 CACNA2D1 TICAM1 CLSTN1 GNB3 CILP KHDC4 NGRN NOP14-AS1 STAT5B DSCC1 WASF3 GGTLC2 AAK1 NENF GFI1B ARMC8 GAPDH ACTR5 BTN3A1
GABRA5 GUCY1A2 CASKIN2 BGN AJAP1 ANKRD27 SACK1E AMH LAMA3 ANO10 GTPBP4 HTR3A MAPK13 RTN2 H2AC8 APAF1 AMD1 COL5A1 ABCD1 DLX4 RASA1 CETP ANKRD36BP2 EXOC2 GRK6
APPBP2 SMC4 CPNE3 BATF ADAM5 TFDP1 CES3 ASNS APOE ACOT13 ACTB COL4A6 GABRG2 GK DUSP3 KIFBP EXOSC5 TRAM2 ANXA3 ATP5MJ DBN1 ADCK2 DKK3 CYP2D6 ANKLE2
RTL10 FUBP1 CROCC ARHGAP26 BCL6 HSPH1 CDC14A CACNA1I DFFB BTD CCL22 PSME2 EXT2 CADM4 B3GAT3 RPN1 RETREG2 DEGS1 CD7 LAGE3 GPLD1 DUSP4 ATP5PB CDC16 HROB
PTK2 ASB1 ADRB2 MRM2 EED CD86 OXCT1 FBXW4P1 RNMT ERG28 ADAM3A ARHGEF2 GMIP
